Gene set: tropicamide-4744
Species: Homo sapiens
Database: Harmonizome dataset CMAP Signatures of Differentially Expressed Genes for Small Molecules
Set type: small molecule perturbation
Association: gene-small molecule associations by differential expression of gene following small molecule perturbation
Measurement: gene expression by microarray

Increased expression (100):
PTPRCAP, WIPI2, RAB3B, COL13A1, CD28, SERHL2, CDC25C, PIK3IP1, COL1A1, SERPINB5, PCK1, THBS4, FUT4, CDH2, HS3ST3A1, LLGL1, HIPK3, VPS13B, SATB2, BCL2L10, ERN2, EMID1, ACRV1, MYT1, KCNJ5,
CACNB1, PRKACA, TP53I11, URB1, MINDY2, ADH7, OTULINL, NR6A1, ASIC1, CALML5, PTHLH, SNCAIP, KLF9, NR4A2, CRY2, RALGAPA1, ZNF362, MEAK7, GPATCH4, ADAM29, GAD1, APOBEC3C, NUDT18, KRT8, ZNF76,
LRCH4, GYG2, MAPK7, TJAP1, SYT12, MTSS2, AHNAK2, CRYGC, OPCML, CSNK1G1, RGS10, KCNH2, FOXI1, SVEP1, SRCAP, PLEKHM1, APLP2, DTNA, GREB1L, ZNF702P, ICOSLG, TBC1D2, PPP1R37, EVA1B, OSGIN1,
SLC24A1, APOM, AAK1, VCX2, HFE, CFAP45, SORBS2, RHBG, DCX, ZNF589, XYLB, PMS2P3, ATP6V0A2, NFX1, FRMD1, TTLL4, PGGHG, EMP1, CTBP2, FCN2, PSCA, PLCD1, RBFOX1, SP100, BICDL1

Decreased expression (98):
- AFAP1 (actin filament associated protein 1)
- ALS2CL (ALS2 C-terminal like)
- AMT (aminomethyltransferase)
- C1orf105 (chromosome 1 open reading frame 105)
- C8ORF60
- CAPN15 (calpain 15)
- CCZ1B (CCZ1B vacuolar protein trafficking and biogenesis associated)
- CD8A (CD8 subunit alpha)
- CDC42EP1 (CDC42 effector protein 1)
- CDK20 (cyclin dependent kinase 20)
- CEMIP (cell migration inducing hyaluronidase 1)
- CENPO (centromere protein O)
- CHST8 (carbohydrate sulfotransferase 8)
- CLCN6 (Cl-/H+ antiporter 6)
- CXADR (CXADR cell adhesion molecule)
- DGKE (diacylglycerol kinase epsilon)
- DNMT3A (DNA methyltransferase 3 alpha)
- DZANK1 (double zinc ribbon and ankyrin repeat domains 1)
- EDAR (ectodysplasin A receptor)
- EEF2KMT (eukaryotic elongation factor 2 lysine methyltransferase)
- ELSPBP1 (epididymal sperm binding protein 1)
- EMSY (EMSY transcriptional repressor, BRCA2 interacting)
- ENPEP (glutamyl aminopeptidase)
- EPHX2 (epoxide hydrolase 2)
- F2R (coagulation factor II thrombin receptor)
- FAM110B (family with sequence similarity 110 member B)
- GCNT2 (glucosaminyl (N-acetyl) transferase 2 (I blood group))
- GLRA1 (glycine receptor alpha 1)
- GLS2 (glutaminase 2)
- GPR143 (G protein-coupled receptor 143)
- GPR27 (G protein-coupled receptor 27)
- H2AC14 (H2A clustered histone 14)
- H4C4 (H4 clustered histone 4)
- H4C6 (H4 clustered histone 6)
- HERC3 (HECT and RLD domain containing E3 ubiquitin protein ligase 3)
- HERC5 (HECT and RLD domain containing E3 ubiquitin protein ligase 5)
- HIRA (histone cell cycle regulator)
- HMOX1 (heme oxygenase 1)
- HTR1E (5-hydroxytryptamine receptor 1E)
- IFI6 (interferon alpha inducible protein 6)
- IPO8 (importin 8)
- ITGA3 (integrin subunit alpha 3)
- KDM7A (lysine demethylase 7A)
- KDM8 (lysine demethylase 8 (putative))
- LARP6 (La ribonucleoprotein 6, translational regulator)
- LHX1 (LIM homeobox 1)
- LINC03124 (long independently transcribed non-coding RNA 3124)
- LRP5L (LDL receptor related protein 5 like (pseudogene))
- LRRC37A2 (leucine rich repeat containing 37 member A2)
- LTBP2 (latent transforming growth factor beta binding protein 2)
- LY6G6C (lymphocyte antigen 6 family member G6C)
- MAP3K20 (mitogen-activated protein kinase kinase kinase 20)
- MMP15 (matrix metallopeptidase 15)
- MTA2 (metastasis associated 1 family member 2)
- MYL5 (myosin light chain 5)
- MYO1F (myosin IF)
- N4BP3 (NEDD4 binding protein 3)
- NALF1 (NALCN channel auxiliary factor 1)
- NDE1 (nudE neurodevelopment protein 1)
- NEUROD4 (neuronal differentiation 4)
- NHERF2 (NHERF family PDZ scaffold protein 2)
- NPFFR1 (neuropeptide FF receptor 1)
- ONECUT1 (one cut homeobox 1)
- PCDHA5 (protocadherin alpha 5)
- PDE12 (phosphodiesterase 12)
- PDE6C (phosphodiesterase 6C)
- PGR (progesterone receptor)
- PRAF2 (PRA1 domain family member 2)
- PRSS53 (serine protease 53)
- RAB36 (RAB36, member RAS oncogene family)
- RAI2 (retinoic acid induced 2)
- REM1 (RRAD and GEM like GTPase 1)
- RFPL3 (ret finger protein like 3)
- RPGR (retinitis pigmentosa GTPase regulator)
- S100A9 (S100 calcium binding protein A9)
- SAMD9 (sterile alpha motif domain containing 9)
- SAYSD1 (SAYSVFN motif domain containing 1)
- SERPINI1 (serpin family I member 1)
- SLC34A2 (solute carrier family 34 member 2)
- SMPDL3B (sphingomyelin phosphodiesterase acid like 3B)
- STAG3L4 (STAG3 cohesin complex component like 4 (pseudogene))
- STEAP4 (STEAP4 metalloreductase)
- STON1 (stonin 1)
- SULT1B1 (sulfotransferase family 1B member 1)
- TFF2 (trefoil factor 2)
- TNFSF9 (TNF superfamily member 9)
- TNKS2 (tankyrase 2)
- TRMT9B (tRNA methyltransferase 9B (putative))
- TRPM4 (transient receptor potential cation channel subfamily M member 4)
- TSGA10 (testis specific 10)
- TUBA3C (tubulin alpha 3c)
- UBQLN4 (ubiquilin 4)
- USP18 (ubiquitin specific peptidase 18)
- VEGFB (vascular endothelial growth factor B)
- VEGFC (vascular endothelial growth factor C)
- ZBTB33 (zinc finger and BTB domain containing 33)
- ZBTB44 (zinc finger and BTB domain containing 44)
- ZNF423 (zinc finger protein 423)
